# CDK7 knockdown 96h HEPG2

Organism: Homo sapiens
Source: Enrichr library L1000 Kinase and GPCR Perturbations
Set type: genes differentially expressed after knockdown, knockout, mutation or overexpression of the named gene
Resource: https://clue.io/

Up-regulated or higher (300):
EPB41L5 MIER2 ZNF287 OR1D2 MYNN CASS4 HYDIN LNPEP LOC100131510 LOC282997 HIPK3 PSEN2 CGGBP1 RNLS LRRC37BP1 MED31 DNAH3 SLC25A30 FOXN2 OR7E24 TCP11L1 BTN2A3P GABARAPL3 VPS26C MAPKAPK5
API5 SCN10A HTR1D BMPR2 IL2RA LOC441204 INO80D KCNE2 SFRP5 TMPRSS5 MAU2 OR1F2P MUC7 CYP19A1 ZCWPW1 RIMS2 PSPN ETV6 AHCYL2 NEUROD4 DIS3 TTC22 STAP2 ANKRD26 TEC
PACC1 CD6 MADCAM1 CNOT4 PACS1 FBXO42 GOLGA6A ALK LZTS1 CROCC HPS1 MYOD1 TSC22D2 IL17A KCNA2 PIN1P1 OTOF OR1G1 RBM19 MBD1 ESS2 RLBP1 BIN3-IT1 CDC14A PLCB2
RARB SACK1E ZNF484 PIWIL2 RABEP2 ATF7 COX10 IL22 DGCR11 EDA2R ZSWIM1 MAP3K3 ZZEF1 CCDC92 ACR MATN1 FGF23 PHTF1 DNAJA4 INE1 PART1 CSF1 DGAT1 IL1RAPL2 CYLD
MKRN3 CST8 PDPR ZNF180 ZSCAN32 LINC01587 RRH MAMLD1 NADK LOC145678 GUCA1B ITSN2 C1orf35 WRNIP1 PRY CBL B3GNT4 MAP3K2 BFSP1 CIITA MOK ZNF79 PRDM2 RUNX2 GABPB1
PRMT2 CLOCK H3C6 MCOLN3 HTR1F ZBTB44 SNX16 BICDL1 PHC3 IGHG1 ZNF221 DYRK1A BTNL3 LCOR ATP10A MID1 RHPN1-AS1 SPATA1 IL23A CEMP1 SYT13 KCNC3 GPR75 POLG P2RX3
DCAF17 HES2 CYLC1 FAM204A PRDM16 ELP6 ABL2 CEP41 THTPA ZNF324 ZNF606 ZNF197 RGS2 LOC100507284 HERC2P3 DNPEP RUBCN SCAND2P TSPAN32 ETFB BAIAP2 KRI1 PRKACG GDF5 DPF3
MYO9B ELK4 KCNA5 DBT NIPAL2 NEK1 PRR3 DCLRE1B PKNOX2 MAP3K19 SYT2 TRIP6 GRM6 ZNF701 UBE2D4 KPNA1 CA5B DMBT1 ADCY9 AP4S1 GDAP2 ZDHHC17 SRSF10 KCNQ3 GPR27
GML GFM1 VRK3 EFR3B PHLPP2 EPM2A GAB1 PCYT1A PRB4 ZNF14 VPS50 DCAF13 TRPC3 STK38 BTN2A2 ADCY1 NCR1 AVEN TAS2R14 INPP5B CDH20 STAB2 ATP6V1C1 SRR NSMAF
PRX OR2H1 AFF3 TEX41 CCDC57 NPY6RP SLC39A9 STRN KAZN GCNT4 MPP3 ADAM22 ADAM5 ALX3 IKZF1 KIAA1654 GID4 BMP10 PLA2G2E DHX34 DDX49 NFX1 URB2 ZNF473 QSER1
RGS6 FLJ11710 MYO19 ZNF24 PCDHA2 SYF2 TXNRD3 SPAM1 CACNG5 TRHR ACTR8 BEST1 PAK1 ZKSCAN3 OR5I1 BMP7 GABRR2 ARK2N NTRK3 SEMA3D PYHIN1 JAK3 DAB1 KHNYN ADPGK
ELAVL2 HLCS CYLC2 ATP6V0A2 ME2 HBP1 OR7A17 LINC00474 EEA1 MC2R ITPKC THEM6 PPAN PPP2R2B FMO6P GSTT4 TAF4B LOC100129648 LHCGR CLCN6 DIAPH2-AS1 KLHL35 ZNF778 ERC2-IT1 ETV3

Down-regulated or lower (300):
ABCB11, ABCB8, ABT1, ADCY10, ADRA1B, AGAP2, ALLC, APC2, ARFIP1, ARHGEF12, ARL4D, ASCL2, ASMT, ATXN2L, B4GALT7, BAAT, BEND5, BMP8A, BRD7P3, C14orf93, C22orf46P, C5AR2, CABP1, CAMK2N1, CBR4,
CBX8, CDK7, CFL1, CLSTN3, COPE, COPS7B, CPE, CPLX2, CPNE7, CPS1-IT1, CRX, CRYGC, CSN2, CSTF2, CTAGE9, CTNNBL1, CYP2A7P1, CYP7A1, DHX57, DIPK1A, DNAJA3, DOC2A, DOC2B, DOK3, DPF1,
DUS2, DYM, EEF1A1, EFCAB6, EIPR1, ELAVL3, ENTPD2, ERI3, ETV7, EXOC6B, FAIM2, FAM110D, FAM149B1, FARSA, FASTK, FBP2, FBXO24, FGF21, FGF22, FKBP8, FOXA2, FOXE3, FOXL1, FOXN1, GAPDH,
GAS2L1, GCM2, GDI2, GFER, GIPR, GLP2R, GLRA1, GOLGA2, GOLGA2P5, GOLGA8G, GON4L, GPATCH3, GPR162, GPR25, GPR31, GPR45, GPSM3, GRTP1, GSC2, GSK3A, GTF3C1, H2AX, H3-4, H4C13, H4C7,
HFE, HLA-DRB1, HNMT, HNRNPA0, HNRNPA1, HNRNPA3P1, HNRNPD, HOXB8, HOXD9, HPF1, HUWE1, IFNA2, IFNA6, IGH, IL17RC, INTS15, INTS7, JPH3, KCNAB3, KCNK13, KDM3A, KDM3B, KDM4C, KHSRP, KNL1,
KPLCE, KRT23, LBX1, LILRA5, LINC01558, LINC01963, LOC100130331, LOC100130741, LOC1720, LOC57399, LPAR4, LRRC40, LTB4R2, MAP3K9, MAPK4, MAPRE3, MASP2, MLNR, MLXIPL, MOBP, MORF4L2, MRPS35, MSH3, MTMR8, MVB12B,
N4BP2L2-IT2, NAA80, NACA2, NCAPH2, NCLN, NDUFAF5, NEIL1, NEU2, NEURL1, NEUROG3, NHERF2, NIN, NOL10, NONO, NOP56, NPAS1, NPPA, NSL1, NUDT13, OGA, OR3A2, OSM, OXCT2, P2RX2, PATJ,
PCNA, PDIA4, PFDN1, PFKFB4, PHF24, PIGQ, PIK3C2G, PIK3R4, PLCH1, PLCH2, PLEKHH3, PLEKHM1, PMF1, POLR2G, POU5F1B, PPIA, PPIAL4A, PPM1G, PPP2R5B, PPP4R2, PRDM8, PRKCG, PRKN, PRPF19, PSD,
PSMB5, PTAFR, PTPN6, QPCTL, QTGAL, RAD23B, RANBP10, RAPGEF2, REPS1, RFC1, RFWD3, RMND5B, RNF2, RPH3A, RPL10, RPL13P5, RPL21, RPL23A, RPL27, RPL41, RPS10, RPS18, RPS23, RPS3A, RPS7,
RPSA, RREB1, SARDH, SCGB1D2, SCN2B, SCN5A, SCNN1G, SEC14L4, SEC24C, SEC24D, SERPINB10, SH2D3A, SHANK2, SHH, SHTN1, SIGLEC8, SLC38A2, SLC7A5, SNX29P2, SPO11, SPRED2, SPTBN4, SRSF1, SSNA1, SSTR5,
SSX5, ST8SIA2, STMN3, SULT1A2, SUMO1, TADA3, TAS2R9, TAT, TEX11, TFCP2, THAP11, THPO, TKFC, TLE6, TMA7, TMEM144, TMEM151B, TMEM156, TMEM258, TMEM94, TPT1, TRAF2, TRAPPC11, TRAV8-3, TRIM14,
TRIM46, TRIM62, TSKS, TSR2, TTC1, TTLL3, TWF2, UBE2D1, UCN, USP53, UTF1, VAPA, VCPIP1, VDAC1, VSX1, WDR59, XYLB, YJU2, ZBTB7B, ZBTB7C, ZNF335, ZNF41, ZNF518A, ZNF771, ZNHIT1
